# CPC008 A375 24H-ncgc00238427-01-10.0

Organism: Homo sapiens
Source: Enrichr library LINCS L1000 Chem Pert
Set type: genes differentially expressed after treatment with a drug or compound
Resource: https://clue.io/

Up-regulated or higher (62):
C1orf56, NCKAP1, PPP6R1, NRIP3, FSD1, INF2, CBLL1, ASPN, CD47, NPRL3, ARHGEF10, APEH, PLCE1, GAS2, NPM1, POU3F2, HNMT, ABCF2, RABGAP1, SNHG20, CPD, ACSF2, KCNN2, ING1, ITGA2B,
CRHR2, VCL, IGHM, MYLK, OLFML2B, EIF4E, ST8SIA2, ZCCHC24, KCNJ12, IMPG1, TFCP2, ASMTL, TJAP1, NR4A2, SMAD3, IQCH, TDRD3, PTK2B, NRXN2, DECR2, DUSP26, ULK2, DIPK2B, RPAIN, ART3,
ADCK2, ASAP2, KIF18B, PATJ, ZFAND5, PARM1, COIL, EHBP1, CYP1A2, IGLV6-57, NOX4, WASHC3

Down-regulated or lower (132):
- SMARCA4 (SWI/SNF related BAF chromatin remodeling complex subunit ATPase 4)
- MAP4K5 (mitogen-activated protein kinase kinase kinase kinase 5)
- TBXA2R (thromboxane A2 receptor)
- COPS8 (COP9 signalosome subunit 8)
- ADGRB1 (adhesion G protein-coupled receptor B1)
- RETREG2 (reticulophagy regulator family member 2)
- SMIM7 (small integral membrane protein 7)
- EXTL1 (exostosin like glycosyltransferase 1)
- ETF1 (eukaryotic translation termination factor 1)
- EIF4B (eukaryotic translation initiation factor 4B)
- DPT (dermatopontin)
- BAHD1 (bromo adjacent homology domain containing 1)
- RXYLT1 (ribitol xylosyltransferase 1)
- CACNB1 (calcium voltage-gated channel auxiliary subunit beta 1)
- OPLAH (5-oxoprolinase, ATP-hydrolysing)
- DYRK1B (dual specificity tyrosine phosphorylation regulated kinase 1B)
- DCPS (decapping enzyme, scavenger)
- ATP6V0C (ATPase H+ transporting V0 subunit c)
- AKAP17A (A-kinase anchoring protein 17A)
- DNAJC3 (DnaJ heat shock protein family (Hsp40) member C3)
- CDK13 (cyclin dependent kinase 13)
- AK1 (adenylate kinase 1)
- ZMIZ1 (zinc finger MIZ-type containing 1)
- ABCG1 (ATP binding cassette subfamily G member 1)
- GAR1 (GAR1 ribonucleoprotein)
- EMC9 (ER membrane protein complex subunit 9)
- DNTTIP2 (deoxynucleotidyltransferase terminal interacting protein 2)
- PSME2 (proteasome activator subunit 2)
- CCDC81 (coiled-coil domain containing 81)
- CCDC33 (coiled-coil domain containing 33)
- CEP57 (centrosomal protein 57)
- ATN1 (atrophin 1)
- ADAM5 (ADAM metallopeptidase domain 5 (pseudogene))
- COASY (Coenzyme A synthase)
- TMCO1 (transmembrane and coiled-coil domains 1)
- INPP1 (inositol polyphosphate-1-phosphatase)
- STX1A (syntaxin 1A)
- KHDC4 (KH domain containing 4, pre-mRNA splicing factor)
- AKR1C1 (aldo-keto reductase family 1 member C1)
- CISD1 (CDGSH iron sulfur domain 1)
- LSR (lipolysis stimulated lipoprotein receptor)
- CDC42BPA (CDC42 binding protein kinase alpha)
- ABR (ABR activator of RhoGEF and GTPase)
- FAM50B (family with sequence similarity 50 member B)
- NFE2L2 (NFE2 like bZIP transcription factor 2)
- HADHA (hydroxyacyl-CoA dehydrogenase trifunctional multienzyme complex subunit alpha)
- FMO2 (flavin containing dimethylaniline monoxygenase 2)
- PYGL (glycogen phosphorylase L)
- SGCB (sarcoglycan beta)
- BCL10 (BCL10 immune signaling adaptor)
- CASKIN2 (CASK interacting protein 2)
- GFI1B (growth factor independent 1B transcriptional repressor)
- ACAT2 (acetyl-CoA acetyltransferase 2)
- B4GALT3 (beta-1,4-galactosyltransferase 3)
- MAPKAPK5 (MAPK activated protein kinase 5)
- RAB4A (RAB4A, member RAS oncogene family)
- DUX1 (double homeobox 1)
- EIF5A2 (eukaryotic translation initiation factor 5A2)
- DUSP4 (dual specificity phosphatase 4)
- CCNL2 (cyclin L2)
- CAPRIN2 (caprin family member 2)
- BRINP3 (BMP/retinoic acid inducible neural specific 3)
- CLCA2 (chloride channel accessory 2)
- ADSL (adenylosuccinate lyase)
- ANK2 (ankyrin 2)
- GATA4 (GATA binding protein 4)
- CGGBP1 (CGG triplet repeat binding protein 1)
- SLC35F6 (solute carrier family 35 member F6)
- ERAP1 (endoplasmic reticulum aminopeptidase 1)
- ITCH (itchy E3 ubiquitin protein ligase)
- CRLF1 (cytokine receptor like factor 1)
- ARHGAP25 (Rho GTPase activating protein 25)
- ESS2 (ess-2 spliceosome associated protein)
- MTCL1 (microtubule crosslinking factor 1)
- PGRMC1 (progesterone receptor membrane component 1)
- CCHCR1 (coiled-coil alpha-helical rod protein 1)
- EPAS1 (endothelial PAS domain protein 1)
- CHEK1 (checkpoint kinase 1)
- CCL5 (C-C motif chemokine ligand 5)
- ARMH3 (armadillo like helical domain containing 3)
- NALF2 (NALCN channel auxiliary factor 2)
- CGREF1 (cell growth regulator with EF-hand domain 1)
- PIN1 (peptidylprolyl cis/trans isomerase, NIMA-interacting 1)
- HMGCS1 (3-hydroxy-3-methylglutaryl-CoA synthase 1)
- AP1S2 (adaptor related protein complex 1 subunit sigma 2)
- AP1S1 (adaptor related protein complex 1 subunit sigma 1)
- CCDC25 (coiled-coil domain containing 25)
- RRP12 (ribosomal RNA processing 12 homolog)
- DEPDC5 (DEP domain containing 5, GATOR1 subcomplex subunit)
- CLCN6 (Cl-/H+ antiporter 6)
- DENR (density regulated re-initiation and release factor)
- BCKDK (branched chain keto acid dehydrogenase kinase)
- TPD52L2 (TPD52 like 2)
- FUBP1 (far upstream element binding protein 1)
- ZDHHC6 (zDHHC palmitoyltransferase 6)
- BACE2 (beta-secretase 2)
- ZNF813 (zinc finger protein 813)
- PLXND1 (plexin D1)
- AAK1 (AP2 associated kinase 1)
- FKBP15 (FKBP prolyl isomerase family member 15)
- BDH2 (3-hydroxybutyrate dehydrogenase 2)
- EBP (EBP cholestenol delta-isomerase)
- ASIC2 (acid sensing ion channel subunit 2)
- EBF2 (EBF transcription factor 2)
- RBM15B (RNA binding motif protein 15B)
- ALDH7A1 (aldehyde dehydrogenase 7 family member A1)
- HNRNPH2 (heterogeneous nuclear ribonucleoprotein H2)
- ACRV1 (acrosomal vesicle protein 1)
- CMPK1 (cytidine/uridine monophosphate kinase 1)
- ADM (adrenomedullin)
- HFE (homeostatic iron regulator)
- ARID1A (AT-rich interaction domain 1A)
- NR2C2 (nuclear receptor subfamily 2 group C member 2)
- FNDC3A (fibronectin type III domain containing 3A)
- SGF29 (SAGA complex associated factor 29)
- CASP3 (caspase 3)
- TMEM109 (transmembrane protein 109)
- CPNE3 (copine 3)
- ADAMTS9 (ADAM metallopeptidase with thrombospondin type 1 motif 9)
- CCDC40 (coiled-coil domain 40 molecular ruler complex subunit)
- ELAVL4 (ELAV like RNA binding protein 4)
- EHMT1 (euchromatic histone lysine methyltransferase 1)
- ATP2B1 (ATPase plasma membrane Ca2+ transporting 1)
- LIN7A (lin-7 cell polarity scaffold A)
- GGNBP2 (gametogenetin binding protein 2)
- BECN1 (beclin 1)
- KRT5 (keratin 5)
- LINC01558 (long intergenic non-protein coding RNA 1558)
- ADSS2 (adenylosuccinate synthase 2)
- AUP1 (AUP1 lipid droplet regulating VLDL assembly factor)
- HMGCR (3-hydroxy-3-methylglutaryl-CoA reductase)
- E2F2 (E2F transcription factor 2)
